# Cftr Deficiency mouse GSE3100 sample 1792

Organism: Mus musculus
Source: Enrichr library Gene Perturbations from GEO
Set type: genes differentially expressed after knockdown, knockout, mutation or overexpression of the named gene
Resource: http://www.ncbi.nlm.nih.gov/geo/

Up-regulated or higher (389):
2310035P21Rik, 5830407E08Rik, 6030422H21Rik, 6030451C04Rik, 9430098F02Rik, AB124611, Acod1, Acp5, Adam8, Adamdec1, Adgre4, Adipoq, Adm, Aif1, Ak8, Alox15, Amy1, Aoc1, Apoc2, Apol11b, Apol9b, Apold1, Areg, Arhgap15, Arhgdib,
Atf3, AU040972, Baiap3, Bank1, Batf2, BB144871, Bbof1, BC048546, Bcl11b, Birc5, Blk, Blnk, Btg1, Btla, C1qa, C1qb, C1qc, Ca3, Calhm6, Casp1, Casp4, Ccdc162, Ccl12, Ccl5, Ccl8,
Ccn1, Ccn2, Ccna2, Ccnb2, Ccr7, Cd163, Cd177, Cd19, Cd2, Cd22, Cd274, Cd300a, Cd300lb, Cd37, Cd3d, Cd3e, Cd3g, Cd48, Cd5, Cd52, Cd6, Cd69, Cd72, Cd79a, Cd79b,
Cd83, Cd8a, Cd8b1, Cd96, Cdca5, Cdca7l, Cdk1, Ch25h, Cidea, Cidec, Ciita, Cirbp, Clca1, Clec4a3, Clec7a, Coro1a, Cpeb1, Csf3r, Csrnp1, Cst7, Ctsw, Cx3cr1, Cxcl10, Cxcl13, Cxcl2,
Cxcl9, Cxcr5, Cxcr6, Cybb, Cyfip2, Cyp2e1, D830026I12Rik, Dbp, Dennd4a, Depp1, Dusp1, Dusp2, Dusp26, Dynlt2b, Dynlt4, E330020D12Rik, Efcab10, Egr1, Emilin2, Hlf, Ephx2, Epsti1, Evi2a, Evi2b, Fabp4,
Fasl, Fcer1g, Fcgr4, Fcmr, Fgl2, Fgr, Fkbp1b, Fos, Fpr2, Fyb1, G0s2, Gatm, Gbp10, Gbp2, Gbp3, Gbp6, Gbp7, Gbp8, Gimap3, Gimap6, Gimap7, Gm11772, Gm20735, Gm3579, Gm5617,
Gm8369, Gmfg, Gpr18, Gpr65, Gpsm3, Gvin1, Gzma, Gzmb, Gzmk, H2-Aa, H2-Ab1, H2-DMa, H2-DMb1, H2-DMb2, H2-Eb1, H2-M3, H2-Oa, H2-Ob, H2-Q10, H2-Q6, H2-Q7, H2-Q8, H2-T22, H2-T23, H2-T24,
H2ac19, H2ac23, H3f3b, Hck, Hcls1, Hcst, Hdac11, Hddc2, Id4, Ido1, Ifi209, Ifi47, Ifitm6, Igh-VJ558, Ighg, Ighg2b, Igkv12-46, Igkv15-103, Igkv6-23, Igkv6-25, Igkv8-30, Igkv9-120, Iglc2, Iglc3, Iglv1,
Igsf6, Igtp, Iigp1, Ikzf1, Il18bp, Il18rap, Il1b, Il2rb, Il2rg, Il7r, Ipcef1, Irag2, Irf7, Irf8, Irgm1, Irgm2, Itga4, Itgal, Itgam, Itgb2, Itgb7, Itprip, Jchain, Junb, Junos,
Kcnab2, Kcne4, Klhl6, Klra3, Klra7, Klrc1, Klrd1, Klre1, Klrg1, Klrk1, Lair1, Lat, Lck, Lgals3bp, Lilrb4a, LOC100038947, LOC381765, LOC433053, LOC665506, LOC75771, Lpxn, Lrguk, Lsp1, Lst1, Ltb,
Ly6i, Ly86, Mab21l4, Marco, Misp3, Mlkl, Ms4a1, Ms4a4b, Ms4a4c, Ms4a6b, Ms4a6c, Mt1, Muc16, Myo1f, Myo1g, Mzb1, Naip2, Ncf4, Nfe2, Nfe2l2, Nfkbie, Nkg7, Nlrc5, Nr4a1, Oas1a,
Oasl2, P2ry10, Parp11, Pcdh1, Pck1, Pglyrp1, Pih1d2, Pik3r5, Pira1, Pirb, Pla1a, Pla2g7, Plac8, Plcl2, Pld4, Plin4, Plk3, Plscr2, Pole, Pou2af1, Ppil6, Prc1, Prg4, Psmb10, Psmb8,
Psmb9, Pstpip1, Ptgs2, Ptpn22, Ptpro, Rac2, Rap1gap2, Rasal3, Rassf5, Rgs1, Ripk3, Ripor2, Rnase6, Zfp36, Rpl13a, Rps27, Rrm2, Rsph14, Rtp4, S100a4, S1pr5, Saa3, Sash3, Scara3, Sell,
Selplg, Sema4d, Serpina3g, Serpine1, Setdb2, Sh2d1a, Slamf8, Slc11a1, Slc15a3, Slc27a1, Slc28a2, Slfn1, Slfn2, Slfn4, Slfn8, Smpdl3b, Sord, Spata13, Spi1, Spib, Spn, St8sia2, Stap1, Stat1, Stat4,
Stfa2l1, Stk10, Stk17b, Tap1, Tap2, Tbc1d10c, Tbx21, Tcap, Tgtp1, Themis2, Thy1, Tk1, Tlr1, Tlr13, Tmem203, Tmem212, Tnfaip8l2, Traf3ip3, Trav9d-3, Trem3, Treml4, Trgv3, Tspan4, Tubgcp2, Tyrobp,
Ubd, Unc5cl, Uqcc5, Usp2, Vegfd, Vsig4, Wars1, Was, Wfdc17, Xlr3b, Xlr4c, Zbp1, Zbtb11os1, Zfand4

Down-regulated or lower (211):
1500032P08Rik, 2510017J16Rik, 2810427A07Rik, 3110005L24Rik, 4833412E19Rik, 4921509J17Rik, 4930486L24Rik, Grp, 5530402H23Rik, 5830427D02RIK, 5930405F01Rik, 5930433N17Rik, 6720427H10Rik, 8430426J06Rik, 9430064K01Rik, 9530006C21Rik, A130012E19Rik, A130019P10Rik, A130088B03Rik, A330023F24Rik, A430061O12Rik, A430108E01RIK, Aard, Loricrin, Acta1,
Ada, Adamtsl4, Ahsa2, Aox1, Atp2a1, AU015603, AU019752, AU041474, B230214O09Rik, B430007K19RIK, B430203I24Rik, Bag3, Banp, BB070754, Bmal1, C030014L02, C79601, C79607, C85445, Cacybp, Calm4, Camp, Cap2, Ccdc117, Ccdc25,
Cct6a, Cct7, Cd209a, Cdr2, Chordc1, Clec1b, Cnfn, Crct1, Creld2, Crispld2, Ctla2b, Cyp1a1, D030029J20Rik, D130051D11Rik, D930017J03Rik, Defb4, Dleu2, Dll1, Dnaja1, Dnaja4, Dnajb2, Dnajb9, Dnajc3, Dsc1, Dynll1,
E030024N20Rik, Elfn1, Fabp5, Fam25a, Fkbp4, Gjb6, Gm19313, GM20120, Gm2590, GM3426, Gm94, Gypa, H2bc13, H2bc4, H3c14, H3c15, H3c2, Hc, Hecw2, Heg1, Hey1, Hikeshi, Hsp90aa1, Hsp90ab1, Hsp90b1,
Hspa1a, Hspa1b, Hspa4l, Hspa5, Hspa8, Hspb1, Hspd1, Hspe1, Hsph1, Igfbp2, Igfbp3, Igip, Il33, Ints2, Kcne2, Kcnj15, Kprp, Krt13, Krt4, Krt78, Krtdap, Lce1a2, Lce1b, Lce1c, Lce1d,
Lce1i, Lce3a, Lce3c, Lce3f, Leo1, LOC100503146, Lrat, Lrrk2, Lypd5, Lypd6b, Lyve1, Magt1, Manf, Met, Mettl21e, Mgl2, Mir100hg, Mir17hg, Mmp3, Morc4, Mt4, Mtmr4, Myh8, Myl1, Myl3,
Mylpf, Neb, Ngp, Npas2, Npr3, Nptx1, P4ha1, P4ha2, Parm1, Pf4, Pierce1, Postn, Ppbp, Ppp1r10, Ppp1r3c, Prg2, Proca1, Pwwp3b, Pxdc1, Rgs18, Rsl1, Samd12, Scd1, Scoc, Sdf2l1,
Serpinb3a, Serpinh1, Sfn, Slc25a47, Slc5a3, Sox11, Spon2, Sprr1a, Sprr2a1, Sprr3, Srl, St13, Stip1, Tbc1d8, Tcim, Teddm3, Tex15, Thbd, Tinag, Tmem252, Tmem33, Tnnc2, Tnnt3, Vezt, W91776,
Wfdc1, Wfdc6a, Xbp1, Xpo1, Zbtb16, Zfp708, Zfp85, Zfp9, Zfp955b, Zkscan3, Zmym1

Study: GSE3100
